Organism: Homo sapiens
Source: Harmonizome dataset CMAP Signatures of Differentially Expressed Genes for Small Molecules
Set type: small molecule perturbation
Association: gene-small molecule associations by differential expression of gene following small molecule perturbation
Measurement: gene expression by microarray

Increased expression (99):
HOXD11, ABCG1, NCOR2, CYRIB, STAT4, SLC1A4, POMT2, F13A1, LRP1, NF1, EDA, DNMT3A, KLF12, FUT6, SLC13A3, RCN3, SMC1A, ARL3, SPACA9, AFF4, FKBP15, GSTA3, SLC39A9, CYSLTR2, CHRNA2,
TM4SF5, CDKN1C, ECE1, CYTH3, TLR1, SPTB, SRSF7, PRB1, PLEKHF1, ANKLE2, NECTIN1, MAST2, HOXB3, CTNND2, CLCN4, TFEB, PRKAR2B, KIT, ATP5MC2, PML, CCPG1, MEFV, DDR1-DT, LHPP, DNAJC4,
PIP, ZNF639, ALDOB, PACC1, PAFAH2, NRF1, AHNAK, MFSD6, MUC5B, ARHGDIG, SLC6A20, ACSS3, GLYR1, TAS2R1, PCOTH, NOS1AP, FABP3, CLEC4E, MTMR8, ELOVL5, FRMD1, HNF1B, SOCS3, PON1, NDNF,
RBMS2, GRAP, CA5B, ACSL5, COL14A1, FBXO22, RPL3L, COL9A3, PPP5C, MLN, ACAN, IBTK, ZNF343, GRIN2B, ZER1, TFCP2L1, BUB1, ABCC3, AGRP, CHST3, GK2, CYP2E1, VAV1, PTPN7

Decreased expression (99):
ACVR2B, AGPAT3, ANKRD36, ARHGEF10L, ASAP3, ASB13, BAHD1, BRAF, C1orf56, CA5BP1, CABYR, CCNJ, CDKN1A, CENPO, CGREF1, CORT, CRLF1, CYP17A1, CYP27B1, DEPTOR, DIXDC1, DNAJC28, DTX2, EPHA4, ERN2,
GABRB2, GBX2, GDAP1, GNA13, GNA14, GPATCH2L, GRAMD1C, GREM1, GSTCD, H2AC13, H2BC14, HMG20A, IL6, IPO8, KCNS3, KDM7A, KIRREL1, KLF3, KLHL12, KRT9, KYAT1, LHX6, LRP2, LZTR1, MACF1,
MAGEB2, MAST3, MCTP2, MRNIP, MRPL44, MT1M, MTA2, NPM3, NUDT13, NUP62CL, OCLN, P3H2, PAQR6, PCYT2, PHC1, PLCG2, PPP1R3C, PTPRE, RAC3, RHOBTB2, RNF125, RNF146, RNPEPL1, RRAGB, SAMSN1,
SLC14A1, SLC25A40, SLC41A3, SLC46A3, SMARCD3, TBC1D12, TBC1D19, TMC7, TMEM209, TNS2, TOM1, TRAF2, TRMT2A, TUBB2B, TUT1, UGT8, UNKL, USP20, VPS35L, VWA1, ZNF230, ZNF253, ZNF480, ZNF671

Gene set: dihydrostreptomycin-5751
